Gene set: BB-83-ZM06_0.1uM
Species: Homo sapiens
Database: Harmonizome dataset NIBR DRUG-seq U2OS MoA Box Gene Expression Profiles
Description: Dose=0.1uM, 6-N-(4-methylsulfonylphenyl)-2-N-(pyridin-2-ylmethyl)-9-(1,3-thiazol-4-yl)purine-2,6-diamine, Tyrosine Kinase Inhibitors targeting FLT3 (Novartis, 11705637)
Link: https://pubchem.ncbi.nlm.nih.gov/compound/11705637
Set type: drug perturbation
Association: gene-drug perturbation associations by differential expression of gene following drug perturbation
Measurement: gene expression by RNA-seq

Decreased expression (1):
RPIA
